Organism: Homo sapiens
Source: Harmonizome dataset LINCS L1000 CMAP Signatures of Differentially Expressed Genes for Small Molecules
Set type: small molecule perturbation
Association: gene-small molecule associations by differential expression of gene following small molecule perturbation
Measurement: gene expression by L1000 assay

Increased expression (38):
- KIF14 (kinesin family member 14)
- EIF5A (eukaryotic translation initiation factor 5A)
- NEFH (neurofilament heavy chain)
- POU4F1 (POU class 4 homeobox 1)
- CHAC1 (ChaC glutathione specific gamma-glutamylcyclotransferase 1)
- CXCL9 (C-X-C motif chemokine ligand 9)
- FSCN1 (fascin actin-bundling protein 1)
- WARS1 (tryptophanyl-tRNA synthetase 1)
- NFIL3 (nuclear factor, interleukin 3 regulated)
- DDIT4 (DNA damage inducible transcript 4)
- SCGB1D2 (secretoglobin family 1D member 2)
- COTL1 (coactosin like F-actin binding protein 1)
- TFF3 (trefoil factor 3)
- TRIM2 (tripartite motif containing 2)
- SHC1 (SHC adaptor protein 1)
- SCGB2A1 (secretoglobin family 2A member 1)
- TSC22D3 (TSC22 domain family member 3)
- CDKN1A (cyclin dependent kinase inhibitor 1A)
- GPRC5A (G protein-coupled receptor class C group 5 member A)
- PPP1R13B (protein phosphatase 1 regulatory subunit 13B)
- STAR (steroidogenic acute regulatory protein)
- MDK (midkine)
- TARP (TCR gamma alternate reading frame protein)
- S100P (S100 calcium binding protein P)
- NR4A2 (nuclear receptor subfamily 4 group A member 2)
- CAV1 (caveolin 1)
- EIF1AX (eukaryotic translation initiation factor 1A X-linked)
- BASP1 (brain abundant membrane attached signal protein 1)
- DDIT3 (DNA damage inducible transcript 3)
- WT1 (WT1 transcription factor)
- PFKFB3 (6-phosphofructo-2-kinase/fructose-2,6-biphosphatase 3)
- 1060P11.3
- CXCL13 (C-X-C motif chemokine ligand 13)
- ETV1 (ETS variant transcription factor 1)
- ELF3 (E74 like ETS transcription factor 3)
- AZGP1 (alpha-2-glycoprotein 1, zinc-binding)
- IDI1 (isopentenyl-diphosphate delta isomerase 1)
- VEGFA (vascular endothelial growth factor A)

Decreased expression (50):
- MAP1B (microtubule associated protein 1B)
- CD24 (CD24 molecule)
- ADARB1 (adenosine deaminase RNA specific B1)
- HBB (hemoglobin subunit beta)
- CYTL1 (cytokine like 1)
- GADD45B (growth arrest and DNA damage inducible beta)
- CXCL5 (C-X-C motif chemokine ligand 5)
- TM4SF1 (transmembrane 4 L six family member 1)
- FEZ1 (fasciculation and elongation protein zeta 1)
- CDK5R1 (cyclin dependent kinase 5 regulatory subunit 1)
- CD74 (CD74 molecule)
- BMP4 (bone morphogenetic protein 4)
- PROM1 (prominin 1)
- TNC (tenascin C)
- PLAC8 (placenta associated 8)
- NGRN (neugrin, neurite outgrowth associated)
- GNAS (GNAS complex locus)
- FZD7 (frizzled class receptor 7)
- POLG2 (DNA polymerase gamma 2, accessory subunit)
- SERPINB3 (serpin family B member 3)
- LTF (lactotransferrin)
- DCT (dopachrome tautomerase)
- TUBB2A (tubulin beta 2A class IIa)
- CXCL14 (C-X-C motif chemokine ligand 14)
- ASPN (asporin)
- FN1 (fibronectin 1)
- ALCAM (activated leukocyte cell adhesion molecule)
- HAS2 (hyaluronan synthase 2)
- SELENOP (selenoprotein P)
- TACC1 (transforming acidic coiled-coil containing protein 1)
- SPRR1A (small proline rich protein 1A)
- FOXN3 (forkhead box N3)
- VCAN (versican)
- CD36 (CD36 molecule (CD36 blood group))
- SPINK2 (serine peptidase inhibitor Kazal type 2)
- MFAP5 (microfibril associated protein 5)
- NME4 (NME/NM23 nucleoside diphosphate kinase 4)
- PLBD1 (phospholipase B domain containing 1)
- S100A7 (S100 calcium binding protein A7)
- MX2 (MX dynamin like GTPase 2)
- HOXA10 (homeobox A10)
- MAFB (MAF bZIP transcription factor B)
- ANXA4 (annexin A4)
- PRKCB (protein kinase C beta)
- KRT5 (keratin 5)
- VSNL1 (visinin like 1)
- PTGER4 (prostaglandin E receptor 4)
- ADRB2 (adrenoceptor beta 2)
- MN1 (MN1 proto-oncogene, transcriptional regulator)
- GPX7 (glutathione peroxidase 7)

Gene list: BRD-K03063480_PF-477736_MDAMB231_3_h_3.33_um
